Organism: Homo sapiens
Source: Enrichr library LINCS L1000 Chem Pert
Set type: genes differentially expressed after treatment with a drug or compound
Resource: https://clue.io/

Up-regulated or higher (76):
- KIFC3 (kinesin family member C3)
- PMPCA (peptidase, mitochondrial processing subunit alpha)
- CRBN (cereblon)
- GNL3L (G protein nucleolar 3 like)
- NOS2 (nitric oxide synthase 2)
- RARB (retinoic acid receptor beta)
- EPS15 (epidermal growth factor receptor pathway substrate 15)
- CRB1 (crumbs cell polarity complex component 1)
- DRD1 (dopamine receptor D1)
- DNAJC6 (DnaJ heat shock protein family (Hsp40) member C6)
- PKP3 (plakophilin 3)
- RPS16 (ribosomal protein S16)
- ARHGAP25 (Rho GTPase activating protein 25)
- ANK2 (ankyrin 2)
- OLFML2B (olfactomedin like 2B)
- ATP6V0E1 (ATPase H+ transporting V0 subunit e1)
- WWC2 (WW and C2 domain containing 2)
- COLQ (collagen like tail subunit of asymmetric acetylcholinesterase)
- PTGDR (prostaglandin D2 receptor)
- ITGA10 (integrin subunit alpha 10)
- CEP85 (centrosomal protein 85)
- APOA1 (apolipoprotein A1)
- IGFBP6 (insulin like growth factor binding protein 6)
- JUN (Jun proto-oncogene, AP-1 transcription factor subunit)
- FZD10 (frizzled class receptor 10)
- DDX19A (DEAD-box helicase 19A)
- CD55 (CD55 molecule (Cromer blood group))
- ARMCX6 (armadillo repeat containing X-linked 6)
- LINC00472 (long independently transcribed non-coding RNA 472)
- C6orf62 (chromosome 6 open reading frame 62)
- COX7B (cytochrome c oxidase subunit 7B)
- HSPG2 (heparan sulfate proteoglycan 2)
- BABAM2 (BRISC and BRCA1 A complex member 2)
- ECEL1 (endothelin converting enzyme like 1)
- HDC (histidine decarboxylase)
- CAMSAP1 (calmodulin regulated spectrin associated protein 1)
- TRIO (trio Rho guanine nucleotide exchange factor)
- NRG1 (neuregulin 1)
- GABBR2 (gamma-aminobutyric acid type B receptor subunit 2)
- ST3GAL6 (ST3 beta-galactoside alpha-2,3-sialyltransferase 6)
- ALDH1A2 (aldehyde dehydrogenase 1 family member A2)
- HNRNPA3 (heterogeneous nuclear ribonucleoprotein A3)
- CDC14A (cell division cycle 14A)
- RTN3 (reticulon 3)
- HDGFL3 (HDGF like 3)
- PNLIPRP2 (pancreatic lipase related protein 2 (gene/pseudogene))
- NPAS1 (neuronal PAS domain protein 1)
- KXD1 (KxDL motif containing 1)
- CDK10 (cyclin dependent kinase 10)
- ALOX5AP (arachidonate 5-lipoxygenase activating protein)
- NRF1 (nuclear respiratory factor 1)
- INHBE (inhibin subunit beta E)
- CENPN (centromere protein N)
- CEACAM5 (CEA cell adhesion molecule 5)
- AP2S1 (adaptor related protein complex 2 subunit sigma 1)
- MRPL24 (mitochondrial ribosomal protein L24)
- AHCYL2 (adenosylhomocysteinase like 2)
- KCNJ1 (potassium inwardly rectifying channel subfamily J member 1)
- IER3IP1 (immediate early response 3 interacting protein 1)
- IL17RC (interleukin 17 receptor C)
- GLRX (glutaredoxin)
- CCR1 (C-C motif chemokine receptor 1)
- VCAM1 (vascular cell adhesion molecule 1)
- ATP6V0A2 (ATPase H+ transporting V0 subunit a2)
- COCH (cochlin)
- NOX4 (NADPH oxidase 4)
- GAPDH (glyceraldehyde-3-phosphate dehydrogenase)
- ITGBL1 (integrin subunit beta like 1)
- PDS5A (PDS5 cohesin associated factor A)
- ARL2BP (ARF like GTPase 2 binding protein)
- AKAP13 (A-kinase anchoring protein 13)
- NPY (neuropeptide Y)
- ARL6IP4 (ARF like GTPase 6 interacting protein 4)
- CEP104 (centrosomal protein 104)
- TBC1D1 (TBC1 domain family member 1)
- INPP5B (inositol polyphosphate-5-phosphatase B)

Down-regulated or lower (70):
CNMD, ATP5F1D, TARBP1, KIAA0509, GOSR1, ALX3, C2CD2, SCP2, PYCR3, LRP10, SINHCAF, CLCN3, ADGRE5, ATP12A, NPEPL1, SOX11, ALG8, RELB, CDC40, ZKSCAN5, CTF1, OXA1L, SLC35F2, AHNAK, PIK3C2B,
CHST3, FSD1, NHLRC2, RPA1, MAN2B1, HDAC6, DKK3, SCRN1, COMMD8, TNFRSF21, ITCH, BGN, REEP4, MAP2K3, CIB2, GALE, SPINK2, DHDDS, PPP1R14B, PKLR, PCLAF, PLEKHH3, ELOVL6, CPSF7, KLHL21,
DOCK2, CA4, ASIC2, CCL5, TSPAN4, CDKL3, PPIL2, RPL18, GPR65, GNL3L, EDA2R, LHX2, RREB1, ATXN2L, HOXA11, CRYZ, NALF2, CA12, MICALL1, UBE2L6

Gene list: CPC006 CL34 6H-stat3 inhibitor vi, s31-201-160.0
